Gene list: Phosgene 6371 mouse GSE2565 sample 3613
Species: Mus musculus
Database: Enrichr library Drug Perturbations from GEO
Study: GSE2565
Set type: genes differentially expressed after treatment with a drug or compound
Resource: http://www.ncbi.nlm.nih.gov/geo/

Up-regulated or higher (341):
1200015M12Rik 1200016E24RIK 3930401B19Rik Abcd3 Actb Adamts15 Adm ADSS Akap12 Akr1b8 Aldh3a1 Aldoa Ampd3 Angptl4 Anxa1 Anxa2 Anxa3 Arpc2 Asns Atf3 Atf4 Atp1b1 Atp6v0c AY036118 Baiap2l1
BC094435 Blvrb Brd2 Btg2 Calu Cbr3 Ccn1 Ccn2 Ccnl1 Cct5 Cct6a Cd24a Cdkn1a Ceacam1 Cebpd Cemip2 Chi3l1 Chpf2 Chst15 Cldn18 Cldn4 Cldn7 Clic4 Clu Cnbp
Col4a1 Cpsf1 Creg1 Cstb Ctla2a Ctps1 Ctsh Ctsl Cyp2a5 Cyp2b10 Cystm1 Ddit4 Ddx3x Dnaja1 Dnajb1 Dnajb9 Dpep1 Dusp1 Dusp6 Dync1h1 E430024C06RIK Edn1 Eef2 Egfl7 Egr1
Lbp Eif1 Eif2s2 Eif3c Eif4a1 Eif4h Eif5 Eif6 Eln Epcam Epha2 Errfi1 Esd Ets2 F2r F3 Fam117b Fasn Fau Fdx1 Fgfbp1 Fkbp5 Fmo2 Fos Fth1
Ftl1 Fus Gabarapl1 Gadd45b Gadd45g Gapdh Gars1 Gas5 Gclc Gclm Ghitm Glul Gm10268 Gm13363 Gm16374 Gm5526 Gm9790 Gpi1 Gpx2 Gsta1 Gsta2 Gsta4 Gstm1 Gsto1 Gstp1
Gsr H2-K1 H2ac23 H3f3b H6pd Hba-a2 Hbegf Herpud1 Hilpda Hint1 Hmga1b Hmox1 Hnrnpdl Hpcal1 Hsp90aa1 Hsp90ab1 Hspa1a Hspa1b Hspa5 Hspa8 Hspb1 Hspd1 Hspe1 Hsph1 Icam1
Ier2 Ier3 Ifrd1 Igfbp2 Igh-VJ558 Igkv6-23 Itga6 Jun Junb Jund Klf2 Klf6 Krt18 Krt19 Krt7 Krt8 Larp4b Lbr Lcn2 Lgals3 Lilrb4a Lmcd1 LOC630855 Lox Lpin2
Lpl Lrg1 Lrrc59 Lrrc8a Ly6a Ly6c1 Lyve1 Mal Mal2 Malat1 Manf Map2k3 Mboat1 Mt1 Mt2 Nckap1 Neat1 Nedd4l Nfkbia Npc2 Nr4a1 Nsfl1c Nupr1 Osgin1 Pacsin2
Pakap Paqr7 Pde4b Pdgfra Pdk4 Pdpn Pgd Pgk1 Pgrmc1 Phlda1 Picalm Plaur Plpp1 Ppp1r15a Prdx1 Prdx6 Prnp Prss22 Psma2 Psma3 Psma4 Psma5 Psma7 Psmb4 Psmb5
Psmb7 Psmc2 Psmc3 Psmc5 Psmd1 Psmd11 Psmd12 Psmd14 Psmd2 Psmd4 Psmd6 Pten Ptges3 Ptgr1 Ptgs1 Ptp4a2 Ptprb Tns1 Qsox1 Ranbp9 Rbm3 Retnla Retreg1 Rgcc Rhoj
Rnf11 Zfp36 Rnh1 Rock2 Rpl17-ps10 Rpl22l1 Rpl23 Rpl27a Rpl3 Rpl31-ps12 Rpl8 Rplp2 Rps18-ps6 Rps2 Rps27a Rps27rt Rps28 Rps6-ps4 Rps8 Rpsa S100a11 S100a6 S100a8 S100a9 Sars1
Sash1 Sat1 Scel Scnn1g Sdc4 Selenbp1 Serinc3 Serpina3n Serpine1 Serpine2 Sfn Sgk1 Slc25a3 Slc3a2 Slc48a1 Slco2a1 Snrk Socs3 Sorbs3 Xdh Sptan1 Sqstm1 Srsf5 Srxn1 Ssr3
Stat3 Stt3b Stx12 Sult1a1 Taldo1 Tceal9 Me1 Tcn2 Tcp1 Tgm2 Thbs1 Timm23 Timp1 Timp3 Tinagl1 Tkt Tmem176b Tmem243 Tmem37 Tnfrsf12a Tpm4 Trp53inp1 Tsc22d3 Tuba4a Txn1
Txnip Txnrd1 Ubb-ps Ubc Uba52 Ucp2 Vamp8 Vapa Vcp Vdac2 Vmp1 Wasf2 Wnk1 Ywhaz Zbtb16 Zfand5

Down-regulated or lower (259):
Abcg1, Acta2, Adgre5, Adh1, Ager, Alas2, Anapc13, Antxr2, Aox3, Aplnr, Apoe, Aqp1, Atp1b3, Atp5mf, Atp5mj, Atp5pf, AU021092, B230219D22Rik, Bgn, Bmp6, Bpifa1, Ca2, Ca4, Calcrl, Calm1,
Calr, Capns1, Cav1, Cav2, Cavin2, Cbr2, Ccl21a, Ccl6, Ccn5, Cd74, Cd81, Cd82, Cdh11, Cebpa, Ces1d, Cfl1, Chchd10, Chia1, Chil3, Col1a2, Col3a1, Col6a3, Cox4i1, Cox6b1, Cox6c,
Cpne3, Crip1, Crip2, Cst3, Ctsc, Ctss, Cxcl12, Cxcl15, Cxcr4, Cyba, Cyp2f2, Cyp2s1, Cyp4b1, Dbp, Dcxr, Dennd5a, Dpt, Dram1, Dynll1, Eef1a1, Elovl1, Emp2, Emp3, Eng, Enpep,
Epas1, Nbl1, Erdr1x, Fam174b, Fbln5, Fhl1, Fkbp9, Fmo1, Fn1, Fxyd1, Gas6, Gimap4, Gm10335, Gm12481, Gm13430, GM20253, Gm3150, GM3601, Gm5805, Gm6402, Gm6788, Gnai2, Gng11, Golga7, Gpx3,
Grem2, Gsn, Gucy1b1, Gyg1, Gzma, H2-Aa, H2-D1, H2-T23, H2az2, H3f3a, H3f5, Hadh, Hc, Higd1c, Hmgn2-ps1, Hp, Hsd11b1, Icam2, Ifitm3, Igfbp5, Igfbp7, Impdh1, Inmt, Itga8, Itm2b,
Itm2c, Jup, Kdr, Kit, Lamp1, Laptm4a, Ldhb, Limch1, Lmo2, LOC100503721, Ltbp4, Lxn, Lyz1, Lyz2, Macf1, Mapk3, Methig1, Mfap2, Mid1ip1, Mpeg1, Psap, Muc1, Mxra8, Myadm, Myl12a,
Napsa, Ndufa13, Ndufa3, Nherf2, Nop10, Npnt, Nptn, Ear2, Nrep, Nrp1, Oaz2, Ogn, Paip2, Pam, Pcolce, Pcolce2, Plac8, Plpp3, Pls3, Pltp, Pon1, Postn, Ppdpf, Ppic, Ppp1ca,
Ppp1r14c, Prickle1, Ptma, Ptms, Pmp22, Rbp1, Rgs2, Rhob, Ripply3, Rnase4, Rnaset2a, Rpl10, Rpl15, Rpl17-ps9, Rpl26, Rpl39, Rpl6, Rps11, Rps14, Rps23, Rsu1, Rtl8a, S100a13, Cd36, Scgb1a1,
Scgb3a1, Scgb3a2, Scn3b, Scn7a, Scnn1a, Scube2, Selenof, Selenop, Septin4, Serping1, Serpinh1, Sftpa1, Sftpb, Sftpc, Sh3bgrl, Sidt2, Slc34a2, Smpdl3a, Sod3, Sox18, Sox4, Sparc, Sparcl1, Spns2, Spon1,
Stmn2, Sumo2, Tagln2, Tcf21, Tek, Tgfb1i1, Thbd, Tle5, Tmbim6, Tmco1, Tmem100, Tmem119, Tmem14c, Tmem176a, Tmem50b, Tmsb4x, Tmt1a, Tmt1a2, Tpp1, Tppp3, Tprg1l, Tpt1, Tsc22d1, Tspan13, Tspan3,
Tspan7, Tuba1a, Txndc5, Uqcrh, Vim, Vkorc1, Wfdc2, Yipf1, Ywhaq
